# ZBTB32

Organism: Homo sapiens
Source: CM4AI KOLF21J CRISPRi Gene Perturbation Atlas, Harmonizome

Up-regulated genes (261):
ABCA13, ABCA4, ABCA6, ABCG8, ABLIM3, ACCS, ADCY4, ADH1A, ADM5, AEBP2, AKR1B15, ALX1, ALYREF, ANKRA2, APOC2, AQP6, ATP1A4, AVL9, AXL, B9D1, BEAN1, BLNK, C15orf62, C1QTNF9, C22orf31,
C2orf78, C3orf80, C4orf17, C5orf47, C8B, CA5A, CACNA1S, CALHM1, CALM1, CARD16, CCDC93, CCDC97, CCL5, CCNB3, CD5L, CFAP44, CGB7, CITED1, CNKSR2, CNTRL, COQ7, CORO6, CPNE1, CREB3L3, CRYGA,
CSAG3, CST1, CTAGE4, CXCR6, CYP26B1, CYP3A4, DAPP1, DDX4, DEPP1, DHX29, DNAJC5G, DOCK11, DOK2, DPCD, DPP8, DUSP10, DYTN, EBF2, EPN2, EPX, EVPL, FAM163A, FBXO39, FERMT2, FFAR4,
FH, FYB1, GABRB2, GABRR1, GALNT11, GARIN1A, GC, GGT5, GGT7, GLIS1, GLRB, GLT6D1, GNAQ, GPR132, GPR62, GRIN1, GSTT4, H1-5, HAPLN2, HJV, HMX1, HOGA1, HSPA1A, IFITM5, IGBP1,
IL12A, IL17REL, IL1R1, IL6, IP6K2, IP6K3, IPO5, IQGAP2, IRX4, KAZALD1, KCNJ1, KCNK7, KLF1, KLF2, KLK7, KPNA4, LCT, LGALS2, LGI1, LGSN, LOC124906892, LPA, LRRC24, LRRC45, LYVE1,
MID2, MILR1, MISP, MMACHC, MORC1, MS4A12, MS4A15, MSANTD1, MTREX, MYPN, NAT2, NAV1, NDST4, NDUFA6, NEK4, NIPAL1, NIPAL4, NLRP13, NLRP14, NONO, NOTUM, NUDT18, NUTM2F, NXPE1, NXPH3,
OLIG3, OPRK1, OR2A12, OR2AT4, OR2B6, OR51A4, OTUD6A, OXER1, P2RX1, P2RX2, P2RY6, PABPC1L2B, PAPLN, PAQR8, PAX9, PCDHB4, PHOX2A, PIH1D2, PKP1, PLEKHG7, PLPP4, PNMA6F, PNPLA1, PPEF2, PRDM1,
PRMT3, PRR20G, PRSS38, PRSS50, PSCA, PTGER4, PTH, PTTG1, PVRIG, PYHIN1, QARS1, R3HDML, RAB3GAP2, RAB44, RARRES2, RASAL3, RBBP9, RCE1, REPS2, RGPD4, RIPPLY2, RNF151, RPP25L, RSAD2, RTL9,
RTN4RL1, RTP3, RWDD4, SAG, SBSN, SCN4B, SETD5, SHOX2, SLAMF1, SLC24A3, SLC28A1, SLC30A2, SLC39A5, SLC52A1, SLC9C2, SLCO1B3, SMIM43, SPAG8, SPATA18, SPATA4, SPEGNB, SPI1, SULT2A1, TBC1D2B, TBC1D5,
TBX10, TEKT3, TIAL1, TKTL1, TMEM154, TMEM236, TMEM259, TMEM275, TMEM45B, TMPRSS11F, TNN, TNNI1, TOB2, TRIM77, TRPC5OS, TSKS, TSNARE1, TTC29, TTLL13, TUBA3D, TUBB8, UBE2QL1, UBE2U, USP50, USP6,
USP9X, VMO1, VN1R2, WDR44, YY2, ZC2HC1B, ZNF250, ZNF277, ZNF575, ZNF593OS, ZNF831
